Organism: Homo sapiens
Source: DSigDB
Evidence: expression signature from Connectivity Map microarrays

Down in HL60 cells (7):
ADM, ENO2, SLC6A8, TMEM45A, ATF3, BNIP3, PLIN2

Up in HL60 cells (4):
DNAJB9, HSP90B1, HSPA1A, HSPA1B

Up in MCF7 cells (19):
ADM, ATF3, CXCR4, DNAJB9, EGR1, EGR3, FOS, GEM, HBEGF, HSPA6, JUN, MAFF, NR4A2, PHLDA1, PMAIP1, RGS2, SERPINB9, SGK1, SLC7A11

Up in PC3 cells (1):
- HSPA6 (heat shock protein family A (Hsp70) member 6)

Compound: diethylstilbestrol
